Nippostrongylus brasiliensis_mouse_lung_GDS2024_microbe:143
Mus musculus, Enrichr library Microbe Perturbations from GEO

Study: GDS2024
Set type: genes differentially expressed after infection
Resource: http://www.ncbi.nlm.nih.gov/geo/

Up-regulated or higher (125):
Fn1, Chia1, Igkv8-30, Gm4076, Rpl39, Gyg1, Ccl6, Crip1, Tceal9, Cyp2f2, Slc26a4, Mgst1, Actg1, Tkt, Clec7a, Lyz2, Grn, Cd74, Lgals3, Tuba1b, Tcl1b3, Sftpd, Mid1ip1, Neat1, H2-Ea,
Rpl31-ps17, Scgb3a2, Ccl9, Tuba1a, H2-Eb1, Lgals1, Rpl38, Plin2, Hba-a2, Cstb, Ccl8, Rpl7a, Rplp2, Ftl2-ps, Ear2, Col6a2, Ndufa1, Scgb1a1, Tagln, Rps6-ps4, Il18r1, Actb, Gm5526, Rpsa, Ckb,
Tmem176b, Eln, D17H6S56E-5, Hbb-b1, Mgp, H2-Ab1, Lcn2, Chil3, Mrc1, Eef1a1, Rps2, Sftpc, Cxcl15, Ctss, Fcgbp, Hc, Rps8, Hexa, Psap, Tmsb4x, Col3a1, C4b, Lilrb4a, Rps27rt, Slc34a2,
Serpina3g, Saa3, H2-Aa, Rps15a, Uba52, Il33, Tpt1, AU040972, Rpl23, Col6a1, 3930401B19Rik, Gm8225, Mt2, Rpl37a, Bpifb1, Hp, Prdx1, Rpn1, Pigr, Rpl3, Retnla, Mfap4, Lamp1, Npc2, C3,
Gm13430, Mmp12, Hspa5, Rps29, Rpl13a, Scgb3a1, Scd1, Ighm, Jchain, Rps21, Rnase2a, Rps28, Dram1, C1qa, Clca1, Cbr2, Rpl9, Itgax, Muc5b, C1qc, Sftpa1, Chi3l1, Rps3a1, Acta2, Igkv6-23

Down-regulated or lower (475):
Morf4l1-ps1, Abca8a, Ace, Acer2, Ackr5, Actn4, Acvrl1, Adgre5, Adgrf5, Adgrg6, Adgrl4, Adh1, Adrb2, Afap1l1, Ager, Akap12, Akap5, Alad, Alas2, Alb, Aldh1a1, Amfr, Amotl2, Ankrd1, Ankrd13a,
Anp32b, Anxa3, Anxa5, Aplnr, Aplp2, Apoe, App, Aqp1, Arhgdia, Arhgef26, Arhgef3, Arl3, Arrdc3, Atp1b3, Atp5f1b, Atp5mf, Atp5pd, Atp5pf, Atp5po, Atp6v0e, Atp6v1f, Bag1, Baiap2l1, BC028528, BC094435,
Bcam, Bmp4, Bmp6, Bnip3, Bnip3l, Bpifa1, Bri3, Brk1, C78339, Ca4, Cadm1, Calcrl, Calm1, Calm2, Cap1, Capn2, Capns1, Cat, Cav1, Cav2, Cavin2, Ccl21a, Cd36, Cd47, Cd81,
Cd9, Cd93, Cd99, Cdc42bpg, Cdc42ep1, Cdh5, Cdo1, Cers2, Ces1d, Chchd2, Chmp2a, Cirbp, Cldn18, Clec14a, Clic3, Clic4, Clic5, Clstn1, Cnbp, Cnn3, Col4a1, Col4a2, Col4a3, Cox6c, Cpm,
Crip2, Csde1, Csrp1, Cst3, Ctdsp1, Ctla2a, Cxcr4, Rtl8a, Cyb5a, Cyb5r3, Cyp1a1, Cyp2b10, Cyp4b1, Cyth3, Dag1, Dazap2, Dbp, Dcn, Dcxr, Ddx3x, Dennd5a, Dhx15, Dnajc8, Drap1, Dusp1,
Dynlrb1, Ech1, Ednrb, Egfl7, Ehd4, Eif1, Eif3f, Eif4a2, Elob, Elovl1, Elovl5, Emp2, Epas1, Ephx1, Esam, Eva1b, Fabp5, Fam174b, Fendrr, Fermt2, Fgf1, Fkbp1a, Fmo1, Fmo2, Fnbp1l,
Foxf1, Fth1, Fxyd1, Gabarap, Gabarapl1, Galnt18, Gapdh, Gimap4, Glud1, Gm10221, Gm10269, Gm10335, Gm10709, Gm12191, Gm12481, Gm12508, H3f5, Rpl37rt, Gm16374, Gm19579, Gm2710, Gm3150, Ndufb4c, Gm5805, Gm6402,
Gm6788, Gm7334, Gna11, Gnai2, Gnb2, Gng11, Gpihbp1, Gprc5a, Gpx3, Grem2, Gstm1, Gstm2, Gstp1, Gucy1a1, Gucy1b1, H1f0, H1f2, H2-D1, H2-L, H3f3a, H3f3b, Herpud1, Higd1c, Hilpda, H2bc22,
H2ac18, Hmgn1, Hopx, Hpgd, Hsd11b1, Hspb1, Icam1, Icam2, Id3, Ier3, Ifitm2, Ifitm3, Igfbp2, Igfbp3, Igfbp4, Igfbp6, Igfbp7, Ilk, Inmt, Iscu, Itga8, Itm2b, Ivns1abp, Jun, Jup,
Kctd10, Kit, Kitl, Klf2, Krt19, Krt80, Laptm4a, Laptm4b, Lgals9, LHFP, Lims2, Lmo2, Lmo7, LOC100048552, LOC100503055, LOC630855, Lrrc58, Ltbp4, Ly6c1, Ly6e, Ly6a, Lyve1, Mal2, Map1lc3b, Map7d1,
Tmt1a, Tmt1a2, Tmt1a3, Mknk2, Mlf2, Morf4l1, Mpc1, Mprip, Msn, Mtch1, Mup7, Mxra8, Myadm, Myh14, Myh6, Myh9, Myl12a, Myl4, Myl7, Myo1b, Myo1c, Myzap, Nckap5, Ndfip1, Ndufa6,
Ndufa7, Ndufb11, Ndufc1, Ndufs2, Nedd4, Nedd8, Nek9, Nherf2, Nme2, Npnt, Nppa, Nptn, Nr1d1, Nr1d2, Nrp1, Nsfl1c, Numb, Oaz1-ps, Ogn, Olfml3, Pacsin2, Paip2, Pcbp1, Pcolce2, Pdcd5,
Pdlim2, Pdzd2, Pecam1, Pgrmc1, Pigp, Pisd-ps1, Pkd2, Plagl1, Plpp1, Plpp3, Pls3, Pltp, Plvap, Pmp22, Podxl, Pon1, Por, Postn, Ppdpf, Ppia, Ppib, Ppp1ca, Ppp1r14a, Ppp3ca, Prdx6,
Prelp, Prkch, Prpf8, Prx, Psenen, Psmb4, Psmb7, Psme1, Ptms, Ptprb, Ptprf, Pxdn, Qrich1, Rab18, Rab7, Rabac1, Rac1, Rack1, Ramp2, Rap1b, Rarres2, Rasip1, Rbm7, Reck, Rgcc,
Rgs2, Rheb, Rhoa, Rhob, Rnase4, Rnf167, Rpl11, Rpl14-ps1, Rpl17, Rpl19, Rpl22, Rpl23a, Rpl27, Rpl27a, Rpl28, Rpl32, Rpl36, Rpl36a, Rpl4, Rpl6, Rpl7, Rps10, Rps13, Rps19, Rps27l,
Rps7, Rras, S100a13, S100a6, S100a8, S100a9, S1pr1, Sar1b, Saraf, Sbds, Scd2, Scel, Scnn1a, Sdhb, Sec31a, Selenbp1, Selenof, Selenok, Selenop, Sema3g, Septin4, Serinc1, Serinc3, Serpinb6a, Serping1,
Sertad2, Shank3, Shisa5, Slc25a4, Slc39a8, Slc3a2, Slc43a3, Slc48a1, Slco2a1, Smad6, Smpdl3a, Smurf2, Snrk, Snx3, Sox18, Sparcl1, Spock2, Spop, Spry1, Sptan1, Sqstm1, Srgn, Srp54a, Stard10, Stard8,
Stmn2, Sumo2, Tax1bp3, Tbx2, Tecr, Tef, Tek, Tgfbr3, Thbd, Tie1, Timp2, Timp3, Tinagl1, Tjp1, Tle5, Tm4sf1, Tma7, Tmbim6, Tmcc2, Tmcc3, Tmco1, Tmem100, Tmem123, Tmem204, Tmem205,
Tmem50a, Tnn, Tnnt2, Tns1, Tns2, Tpm4, Tppp3, Tprg1l, Tspan13, Tspan4, Tspan7, Txnip, Ube2d3, Ubl3, Vamp8, Vbp1, Vcl, Vegfa, Vim, Vps28, Wasf2, Wwtr1, Ywhaq, Zfp36l1, Zfyve21
